# HCCS

Organism: Homo sapiens
Source: CM4AI KOLF21J CRISPRi Gene Perturbation Atlas, Harmonizome

Up-regulated genes (485):
ABCC9, ABHD17C, ABTB1, ACTR3C, ADAM21, ADM5, AEBP2, AIP, AKNA, AKNAD1, ALLC, ALPG, AMN1, ANK1, ANKRD22, ANKRD50, ANKUB1, ANKZF1, ARC, ARHGAP26, ARNT, ASB4, ATF5, ATP13A5, ATP5MC2,
ATP5MGL, ATP6V1E1, ATXN7L1, AVPR1A, BBS4, BLNK, BMPR1A, BNIP3, BRI3, BRSK2, BSDC1, C16orf89, C19orf85, C1D, C1orf202, C1QL1, C3, CACFD1, CACNG1, CALCOCO2, CAMK2D, CCDC154, CCDC195, CCDC69, CCDC93,
CCNB1IP1, CCNG1, CCR6, CDH19, CDH9, CDHR3, CDK13, CDK6, CEACAM1, CELA3A, CELF2, CH25H, CHAC1, CHRD, CHRM3, CLCN4, CLEC6A, CLINT1, CLTA, CLU, CNPPD1, COG6, COPB1, COPS5, COPS6,
COQ8A, COX7A2L, CPNE8, CREB5, CREBRF, CRH, CRYBA1, CSF3R, CSNK1G1, CST7, CSTA, CTSS, CTSZ, CXCR2, CXCR6, DCC, DDIT3, DDIT4, DDX55, DLL4, DNAH10, DNAJC27, DPPA3, DRD2, DTNA,
DYNC2I1, EDEM1, EDEM2, EEF1A1, EIF1, EIF2AK2, EIF2AK3, EIF2S3, ELOVL7, EMP1, EPB42, ERAP2, ERCC6L2, ESPL1, ESYT2, ETV3L, EWSR1, FAIM2, FAM117A, FAM167A, FAM221B, FAM90A1, FASTKD1, FBLN5, FBXL2,
FCHSD2, FGF2, FGF7, FLCN, FNBP1, FNIP1, FOXA1, FOXD4, FOXE3, FPR2, FSAF1, FTH1, FTL, GABARAP, GATA5, GDF15, GH1, GINM1, GLRA1, GNA14, GNA15, GNRHR, GOLGA2, GOLGA7B, GOLPH3,
GPALPP1, GPR137C, GPR26, GPR6, GPRC5A, GPSM2, GSG1L, GSK3B, GSTM2, GSTM5, GULP1, H1-0, H3C3, HDAC4, HEATR9, HERC4, HERPUD2, HES4, HIGD1C, HK2, HNF1A, HOATZ, HTN1, HTN3, HTR2C,
IFITM1, IFRD1, IL19, IL5, IL9R, INHBE, IRF8, IRGM, ISL2, JUN, JUND, KCNG1, KCNH5, KCNH8, KCNJ4, KIAA0825, KIAA2012, KIR2DL4, KLHL24, KLK11, KLRK1, KRT72, LARGE1, LBX2, LCORL,
LEP, LGI1, LIPH, LIX1L, LMOD2, LMTK2, LOC102723971, LOXL4, LPA, LRRC36, LRRK2, LRTM3, LSM14B, LSM2, LTA, LTB4R2, LY6G5C, MAB21L2, MACROH2A2, MADCAM1, MAP1B, MAP3K7CL, MAPK15, MARCHF3, MC5R,
MGAT5B, MLC1, MOBP, MPL, MROH1, MRS2, MTHFD2, NACA, NAPSA, NAT16, NDUFS1, NEUROD1, NGLY1, NOTCH1, NOTCH2NLB, NPIPB2, NPIPB9, NPY1R, NR1I2, NRXN3, NTRK1, NTSR2, OAZ3, OOSP3, OR1L8,
OR2J2, OR51A7, OR51I2, OR52H1, OSBPL1A, OTOL1, OXT, P4HA2, PADI6, PAN3, PCDHB6, PCF11, PCGF6, PDP1, PDSS1, PHACTR2, PICALM, PIEZO1, PIK3C2A, PIP4P2, PITX2, PLAAT3, PLB1, PLCL1, PLEKHA5,
PLPP1, PLXDC2, PMAIP1, PNLIPRP1, PON3, POPDC2, POU3F2, PPM1B, PPP1R3B, PRF1, PRG4, PRMT9, PROK1, PRR35, PRRT4, PRSS54, PSMB10, PTAR1, PTCRA, PTPN4, RAB12, RAB44, RAB4A, RAB6A, RACK1,
RAD51AP2, RANBP3L, RASAL1, RBM20, RBM26, REEP3, RGCC, RGS16, RGS20, RHBDL2, RIMBP3C, RIMS3, RNASE9, RND3, RNF145, RNF183, RNF38, ROBO1, RPL10, RPL10A, RPL12, RPL13, RPL13A, RPL28, RPL30,
RPL34, RPL37, RPL37A, RPL41, RPL8, RPL9, RPP38, RPS11, RPS12, RPS15A, RPS18, RPS19, RPS25, RPS27, RPS27A, RPS28, RPS29, RPS3, RPS3A, RPS4X, RPS5, RPS8, RPSA, RRP12, RSPH10B2,
RXFP2, RYR1, S100G, SAG, SAMD4A, SAMD8, SAP18, SARS1, SAT2, SCNN1D, SCNN1G, SCYL1, SEC23A, SEMA4A, SEMA6A, SEPTIN12, SERPINB9, SESN2, SFTA2, SFXN5, SH3PXD2B, SHMT2, SIGLEC7, SLC14A1, SLC25A3,
SLC2A3, SLC3A2, SLC46A2, SLC4A1AP, SLC7A11, SLTM, SNAPC1, SNRPA, SNTA1, SNX25, SNX31, SNX5, SOCS2, SPAG6, SPAG9, SPART, SPATA16, SPATA25, SPATA46, SQSTM1, STAP1, STC2, STMN4, STRIP1, STT3A,
SULT1A2, TAF7L, TAS2R19, TAT, TBC1D3L, TCEA1, TECTB, TESPA1, TEX35, TEX38, TEX53, TG, TGM4, THOC3, THRB, THSD8, TIGD4, TIMM9, TIMP3, TKTL1, TLCD5, TM9SF1, TMCO2, TMEFF1, TMEM150C,
TMEM225B, TMEM64, TMPRSS7, TMTC1, TNFRSF6B, TNFSF4, TOB1, TOP6BL, TPT1, TRIM24, TRIM63, TRIO, TSPAN15, TTC22, TTC28, TUBB6, TWIST1, UAP1L1, UBA52, UBC, UBE2B, UBXN1, UGGT2, UGP2, UNC45B,
UNC5C, UPP1, USE1, USH1G, USP36, UTP23, VAT1, VIM, VIPR2, VRK2, VSIG8, VTN, VXN, WDPCP, WHAMM, WIPI1, WNT8B, WWTR1, XAGE3, XKR4, ZACN, ZBTB21, ZIC2, ZMAT5, ZNF398,
ZNF451, ZNF503, ZNF530, ZNF595, ZNF608, ZNF697, ZNF804B, ZNF835, ZRSR2, ZSCAN31
